Organism: Homo sapiens
Source: Enrichr library LINCS L1000 Chem Pert
Set type: genes differentially expressed after treatment with a drug or compound
Resource: https://clue.io/

Up-regulated or higher (169):
CAPG, DCAF11, GHR, DMPK, LTBP4, ANK1, PRPF18, FZD7, MEIS3P1, RAD50, ATP2B3, APC2, KAT8, AMT, PPP6C, APOC1, NR1H2, GOLGB1, HEMK1, SIRT3, NPM1, CYLD, APOO, CD101, ERBB3,
NKAPD1, PLS1, POLR2B, IFNAR1, TCP10L3, ARHGAP28, PCCB, NCR3, HADHA, TM2D1, ATP5F1D, CCR9, GPC1, ZKSCAN5, HLA-DMA, RHOV, EZH2, FCER2, GFPT1, DTL, HIGD1B, CASC3, IGFBP1, CEP83, FOXG1,
INVS, OXSR1, ELAVL1, PPP6R1, ASGR2, AMZ2, ERAL1, CBX3, CA4, BTF3P11, GDF10, FSCN1, P4HTM, GYS1, CASP6, CD93, FZD9, PLCE1, TAF4, ARHGEF10, CETN1, AGER, PKP3, GNL3L, ATP11A,
GALR1, LMO4, UBE2C, CCDC22, DCAF10, TRIM13, FOXC2, FUT1, C19orf53, NTRK2, EVL, APEH, ENDOU, STAT3, HNF4G, DYRK2, HERC6, EDA, ZC3H7B, AHR, CTF1, GTF2H3, HLA-F-AS1, ZNF83, PLSCR3,
GPR22, RAB2A, CHD1L, PSMB8, ASH1L, ANAPC13, AKR1B1, HADH, MAPRE3, PTPN12, UTP25, MT1G, CCHCR1, MTMR7, GFAP, MOG, SYNGR3, ADH5, GNAT1, LAMA2, SYK, PTK2B, PLPBP, VWA7, HNRNPAB,
CCDC144A, ZNF821, NBR1, DAP, SPACA9, ANKMY1, CCL25, MPIG6B, ANP32A, CEP76, ACTL7A, STIMATE, NRL, GMPPA, TBC1D1, FBXL12, BDH2, PMM2, BAX, ASRGL1, CNTNAP2, ARF6, LINC01565, POGLUT2, DCAF6,
JPT2, FLJ42627, LIMCH1, MAP2K2, LONP2, HLA-DRA, AASS, DDB2, ALX3, ITGB3BP, MCOLN1, FERMT2, HIGD2A, EDEM3, HLF, APOE, ATXN3, DPM2, IFT122

Down-regulated or lower (248):
ABCE1, ERBIN, GTF2H5, CDC25A, CNTLN, DIDO1, PPIA, COX7B, DDX3X, H2AC8, SOX11, C14orf93, CROCCP3, PATJ, NOTCH2, RECK, CD36, CETN2, CCNC, ODAD2, ARHGDIB, HGF, ABCC3, ZNHIT3, EID1,
DNAH6, FDPS, GM2A, CCDC40, CHML, PSMG1, HFE, GRK3, CPS1, IL27RA, XBP1, BEND5, AKAP6, COMT, COCH, DEGS1, IL22RA1, RPA1, GART, MYL9, GPLD1, CYSLTR2, KLK13, GALR3, ADCY1,
PXN, ACADL, NALF2, CRIM1, DAXX, RAI14, PHC1, GGA3, GOLPH3, CD86, ERG28, RRN3, OPLAH, CAMSAP1, ATP2B1, XK, ACTL8, NPEPL1, APBA3, SPINK2, GMDS, CPNE6, CAPNS1, RRP12, KCNQ1,
ZNF787, TMED10, EIF5A, MIF, ATP6V0A2, CD84, LSR, ATP7A, HS2ST1, IL1R1, ADI1, CCDC88A, PDE4DIP, POU3F2, FTSJ1, COX7A2, KDSR, CLN3, DENR, ZNF79, CHIC2, EXOSC2, AJAP1, CD164, NUP133,
REEP4, NPY4R, SLC39A4, NFIB, ASAH1, CXXC1, TRIM2, ATP5PB, NPR2, KCNK15, CEND1, ETF1, LDB3, CAMLG, PPP1R14B, CD82, KHDC4, SLC37A4, DLX4, ATP5MJ, ZSCAN18, CDK14, CACNA1I, COA1, LPGAT1,
CNOT8, CALM1, PKLR, CNIH1, GULP1, APPBP2, POP4, GNB1, HROB, ZNF132, CLOCK, ITGB6, FOXO4, FUBP1, GABRR2, COPZ2, APOC2, ATP8A1, EXOSC4, EIF3M, CNOT3, RPN1, CD7, EPO, RASA1,
GFI1B, ADAMTS2, ARHGAP32, PPIG, CIZ1, ARID5B, MFNG, DPYS, KCTD5, HMGCS1, GPATCH3, ELAVL4, EXOC1, EGOT, CCDC33, OGFOD3, CARMIL1, ATP6V0E1, GTPBP4, PRKCI, ADAM22, ANKRD2, IGFALS, IMPDH1, SIKE1,
FAN1, ZSCAN2, SPAG7, ADM, ERP44, FNDC4, ZNF783, PTPN1, OXCT1, PTK2, PRX, DNASE2, NOS2, KIFBP, ITGB5, RREB1, LAMC3, CREM, STAT5B, WASF3, CSNK1G1, ZC2HC1C, CDC14A, IGF1R, GABRG2,
SERPINB13, FXYD7, KCNA2, CAPRIN1, LHCGR, NOLC1, AKR7A3, FAM162A, HAX1, AP3D1, ZNHIT2, SHB, IFI44L, ARHGAP33, C22orf31, GABBR2, DCPS, TP53BP1, BTD, PTPN21, LYRM1, CISD1, NRCAM, ATF4, FOXO1,
CCL18, CASKIN2, MAPKAPK2, DCT, PRKACA, CDKL5, ELOC, AKTIP, GAD2, CD24, ZNHIT6, BABAM2, NR4A3, ATP6V1D, DPF2, DPT, BCAP29, BTN3A1, CD8B, C2CD2, ASB1, PSMD9, CLEC7A

Gene set: CPC006 HA1E 24H-BRD-K92317137-10.0
